Organism: Homo sapiens
Source: Enrichr library RNAseq Automatic GEO Signatures Human
Set type: genes differentially expressed between conditions of a GEO RNA-seq study

Up-regulated or higher (250):
ABHD17A, AC006486.9, ACBD3, ADAM23, ADD1, AEBP2, AGFG1, AGPAT5, AHCYL1, AMFR, ANKS1A, ARID1B, ARL8A, ATMIN, ATOSA, ATP11B, ATP5F1E, ATP5ME, ATP5MK, ATP5PD, AVEN, BMI1, BMP2K, BRI3, BTBD7,
C11orf68, CAB39, CABLES2, CAPNS1, CARS2, CBFB, CCDC88C, CCM2, CCZ1, CCZ1B, CDK2AP1, CDR2, CDYL, CHMP4B, CIZ1, CKS2, CNNM4, COPRS, COPS8, COX17, COX6C, COX7B, COX7C, CTBP1, CTCF,
DAZAP1, DBI, DCAF15, DDX51, DEAF1, DNAJC21, DNLZ, DUS1L, E2F5, ECI1, EFHD2, EHBP1L1, EIF3B, ENAH, ERMP1, ERO1A, ETS1, FAM107B, FAM117A, FAM168B, FAM241A, FBXW8, FOXK1, FXR2, GADD45A,
GBA2, GLRX5, GLS, GNA13, GNAI2, GNB1, GSK3A, GTF3C4, H3-7, HDGF, HECTD4, HNRNPUL2-BSCL2, IFI6, IFT25, IRAK1, JMJD8, KGD4, KMT5A, LMAN2, LMO4, LRRC8A, LYSET, MAGOH, MAGOHB, MAP3K3,
MAP4K4, MAPK1, MAPK12, MARK2, MCTS1, MIPOL1, MIX23, MKNK2, MOGS, MRGBP, MRPS18C, MT-CO1, MT-ND2, MT-ND5, MT-ND6, MTND2P28, MTND4P12, MYBL2, N4BP1, NADK, NAGLU, NCOA6, NDUFAF2, NDUFB1, NDUFB6,
NEDD4, NELFB, NPLOC4, NSA2, NSMF, NUDT3, NUP210, ORMDL1, OSGIN2, OTULIN, PABPN1, PAQR3, PAXBP1, PCMT1, PCSK5, PDS5A, PDXK, PDXP, PFDN4, PGAM5, PHC1, PHC2, PHF10, PI4KA, PIP4K2A,
PLCL2, PLXNA3, PPP1R13B, PPP1R14B, PPP1R35, PPP2R2D, PPP2R3B, PRKACA, PRKAR2B, PRP4K, PTP4A2, PTPRJ, PTTG1, QSOX2, RAB21, RALGDS, RAPGEF1, RASGRP1, RBIS, RBM26, RBM38, RCC2, RNF220, RP11-434D2.9, RP5-862P8.3,
RPL13A, RPL14P1, RPL24, RPL26L1, RPL27, RPL36A, RPL37, RPS15A, RPS17, RPS21, RPS24, RPS25, RPS27, RPS27L, RPS29, RRP36, SAP30L, SAV1, SEC61G, SET, SF3B6, SGSM2, SH3GLB2, SIRT1, SLC25A23,
SLC25A42, SLC35E1, SLC66A2, SLC71A2, SLIRP, SMAP2, SMARCD2, SNRPE, SNTB2, SRRD, SRSF9, ST7, STAT5B, STK24, STK39, STRBP, STRN4, SUZ12, TAF10, TAPT1, TBC1D1, TBC1D8B, TCF7, TLE5, TM9SF3,
TMEM238, TMEM38A, TMSB4XP4, TPRKB, TRAPPC10, TSLIG3B, TXN, TXNDC17, TXNDC5, UBAC1, UBALD2, UBE2H, UBE2S, UBE3C, UQCRH, URI1, VKORC1L1, WRNIP1, WWC1, XPO6, YTHDF1, ZCCHC3, ZDHHC23, ZMYND19, ZSWIM8

Down-regulated or lower (250):
AAR2, AC012314.1, AC012314.2, AC012314.3, AC012314.4, AC012314.5, AC012314.6, AC069368.3, ACADVL, ACLY, ADISSP, AFG3L2, ALDH16A1, ALDOA, ANAPC2, ANKFY1, ANTKMT, ANXA6, APBB3, ARAF, ARF3, ARF5, ARHGDIA, ARHGEF1, ARPC4-TTLL3,
ATP1A3, ATP5F1B, BCKDHB, BRD2, BTG1, BYSL, CARMIL2, CBS, CCAR2, CCDC85B, CD19, CDCA7L, CDK5RAP1, CDK5RAP2, CENPB, CERT1, CHID1, CHMP1A, CHP1, COMMD4, COPG1, CREBZF, CXXC1, CYP26A1, D2HGDH,
DBNL, DCAF12, DNAJC30, EDC4, EHD1, EIF3C, EIF5A, EPN1, EPS15, ETFB, FAM174C, FAM234A, FANCA, FASN, FHOD3, FIBP, FLII, FLOT2, GADD45B, GALK1, GARIN5A, GATD3, GCHFR, GCN1, GOT2,
GPI, GRIPAP1, GRSF1, GSTZ1, H2AC12, H2AC16, H2AC17, H2AC19, H2AC6, H2AX, H2BC12, H2BC12L, H2BC17, H2BC21, H3C13, H3C14, H3C15, H4C11, H4C16, H4C3, H4C9, HAUS7, HCFC1, HMGN2, HOOK2,
HSD17B10, HTRA2, HUWE1, HYOU1, IDH3B, IER2, IFRD1, IFRD2, IGKC, ILRUN, IPO5, ISG15, ISG20, ITPR1, JMJD4, JPT1, KCNAB2, KDM5A, KLHDC3, LBH, LIPE, LLGL1, LSS, MAN2B1, MAPK7,
MARF1, MCL1, MED16, METTL22, MLF2, MLLT10, MMACHC, MOAP1, MRM3, MRPL41, MRPS24, MSI2, MYL6, NBPF15, NCOA3, NDRG4, NDUFA13, NDUFB7, NFATC4, NOC2L, NOC4L, NPTX2, NUCB1, NUCKS1, NUP205,
NUS1, OGFOD2, PALS1, PELP1, PES1, PIM3, PLEC, PMF1-BGLAP, PNPO, POLD2, POLRMT, POR, PPIF, PPP1CA, PPP1CC, PPP1R16B, PPP5D1P, PRDX2, PSMB5, PSMD11, PSMD2, PSMD9, PUM2, PYCR1, RABAC1,
RABEP2, RANGRF, RASA4B, RBM14, REX1BD, RNF24, RNF5, RPAP1, RPL39L, RPRD1A, RPS12, RPS19, RPS5, RPUSD3, RRP9, RUMY1, RUVBL2, SARS2, SCRN2, SDAD1P1, SDF2L1, SDHA, SEPTIN1, SERINC5, SERP1,
SGSM3, SHPK, SLC17A9, SLC19A1, SLC25A10, SLC30A5, SLC39A11, SMG1P3, SMPD4, SRRT, ST20-MTHFS, STAT6, STRIP1, SURF1, SYTL1, TBL3, TCL1A, TELO2, TEN1, TGIF2, THOP1, TIMM17B, TIMM22, TLE3, TMEM109,
TP53BP1, TPCN1, TRAPPC2L, TRIM27, TRIM37, UBA1, UHRF1, USP11, VAC14, VCPIP1, VPS51, WASH3P, WBP1, WDR77, YARS1, YY1AP1, ZC3H18, ZGPAT, ZNF324B, ZNF354B, ZNF526, ZNF592, ZNF593, ZNF675, ZNF784

Set: Density Genomes Multi-Platform Deepcage GSE79293 1
Study: GSE79293
